# A549 FILGOTINIB 100NM 24H

Organism: Homo sapiens
Source: Enrichr library Sciplex Drug Perturbation Signatures 2025
Set type: genes differentially expressed after treatment with a drug or compound
Resource: https://jaspar.elixir.no/

Up-regulated or higher (500):
SLC7A5 RPS3 PCNX4 POLR2L CAPNS1 SLC41A2 AKR1C2 KRT19 RBBP7 HAUS2 CD81 SRSF4 ABTB3 COX8A NRCAM NQO1 DNAJC1 FAM13A PTPRG AGTRAP FKBP4 COA1 RPS4X ACLY SNX24
NUP188 TGFBRAP1 MLLT3 GTSE1 UBE2M HELZ NUCB1 STIM2 RSRC1 PKM UGDH MEIS2 S100A6 RPS9 ZNF706 CEMIP PEAK1 MYO1E SLC12A6 PAQR5 MRPL19 TMEM127 EIF3K QKI DLGAP5
SPDEF KATNBL1 PCDH9 SH3KBP1 IQGAP2 GPX1 UBB PSMD3 COL26A1 DCTD FTL CCDC125 MUC13 BCAS3 FBXW7 CLPTM1 RITA1 TUFM FHIT FIGN PSMF1 DCDC2 ALDH1A1 JAK1 S100A10
GALNT10 MEGF8 RAD51B SMIM14 RAPH1 EPHX1 SNRPB TMSB10 EEF1A2 CELSR2 TOR1AIP2 TGIF1 KIAA0753 MINK1 ZCCHC7 SLC27A2 MCM3AP GSK3A TM9SF3 SCAP MAPK8 GAPDH TMEM179B TNFRSF10A PDE7B
EPAS1 CCNI SLC4A2 ARHGAP18 LRRFIP1 NCKAP1 SEZ6L2 IGF2BP1 NR2F2 THRAP3 TFF1 SLC3A2 CHST11 CENPB RPL35A EIF3H CAVIN1 AREG SPSB1 TPST1 SPPL3 MARCKS LGR4 PLOD1 CDC42BPB
NEIL3 GTF2I ALDH3A1 TUBB EML1 SLTM TPCN1 TM4SF1 ERBB3 CHD8 HELB HNF1A PAFAH1B3 STAT6 LRMDA SLC2A6 MUSK CLEC16A TMBIM6 FUT8 B2M WDR33 AP3B1 COX6A1 FUBP1
DOCK4 EIF3I AGFG1 CLU RPL10A TGM2 SOX9 SEL1L OLA1 SEC11A ZKSCAN1 RPLP2 RSF1 KTN1 PSMB5 ANXA4 RBM47 RPS16 HELZ2 PLEKHA1 OSBP2 RPS20 TPT1 DYNLRB1 ERC2
MBOAT1 MBNL1 RAB5C ITGA3 ARL15 SERBP1 INTS2 DMXL2 LOXL2 RPLP1 ROCK1 VAX2 CHD4 LPCAT3 TMED5 PLEC ATP1B1 MDH2 RPL27 MBOAT7 RPL19 TOB1 ELOVL6 DIAPH1 NUMB
ARHGAP42 ADH5 TANK FOXM1 ITPRIPL2 RAPGEF2 AKR1C3 ARIH2 RRBP1 XIAP RPL23 COX7A2L LAMA5 ATP13A3 TMX2 ST3GAL5 ACVR1 EML2 RPL28 SYT1 GSPT1 JARID2 AHNAK2 MYOF MARK3
WDR62 HECTD1 POLR2E TLN1 MNAT1 WWC1 THSD7A GPC1 GCNT2 FBXO16 PDXK ACACA PTRH2 H2AZ2 NAMPT LARGE1 KCNT2 NUP88 ERLEC1 PSMD2 RAI14 CDC16 UBL4A IGFBP4 SLC2A1
MSH3 GIPC1 FAU BID RASAL2 STAG2 TFPI2 MTHFD2L DGKD KRT8 STAT3 PTMS MLLT6 FMN1 DHX37 PCM1 ATXN2L MECP2 PFN1 IGFBP6 NSRP1 STOM ANAPC1 MRTFB ZRANB3
HIF1A SMAD5 WWTR1 LMNA FN1 NCAPG2 STX3 RAB10 POTEF EXOC4 SMAD3 DCTN1 SCD PDE7A STAT1 LMF2 KDM2A DHX30 VPS72 CEACAM6 ARL8B MAP4 CCNB2 MYL6 SSH1
ACOT9 RTF2 WDR45B B4GALT1 INAVA OST4 SARS2 STXBP1 G6PC3 MYO1B AKR1B10 IKBIP SLC35D2 ACTR10 SLC25A2 KAT6A UTP20 UBE2H RPL29 MTMR10 RHBDD2 ATF6 CRTC1 UQCRC2 UBR5
TPI1 MRPL13 PRELID2 PDE10A ST3GAL2 TOB2 NCAPH AVL9 TRIM24 TK1 ZFP36L1 LIN7A HIVEP3 APRT FBXL17 UBC LURAP1L CASK JUP NDRG3 POU2F1 ARHGAP12 PPM1D EPB41L4A ABCC2
ARID1B SOS2 RPL15 SLC12A2 PIKFYVE PRPF38A LDHA NCBP1 SND1 CHMP2A KRT18 PM20D1 SNRNP70 CXXC1 NPRL3 SPTAN1 CNOT1 HSP90AA1 PSD3 PKN1 MYO5C CD151 SLC2A13 UBE2D2 CLTC
MACF1 ECE1 ATP5F1B RPS21 EVPL KIF21A GPRC5A SREBF1 ADAM10 MAP2K3 NT5C3A NIPBL MAPK1 DUSP5 GNA11 NECTIN3 DYRK1A SLC35E3 MED13 PCYOX1 RPL37A HSPA12A NUCKS1 DGAT1 TRAPPC9
MORC4 RBBP6 SPTBN1 NUMA1 DAPK1 THADA ITGAV IFT81 ADGRG1 PPP1R12A ZFR HECTD4 SCMH1 TNPO3 ARIH1 OSBPL3 PLXNC1 ASTN2 MAP2K4 CAMK1D MYO10 LTBP1 FTH1 PIGU FAM193A
SH3D19 KPNA4 MLXIP ERGIC1 CMPK1 RNGTT ARHGEF10L MGST3 EPB41L2 BBX YWHAB RPS2 BUD23 ARL6IP5 RNF19A AP2S1 RPL3 TKT RPS6KA3 ATP2B1 IL10RB CXXC5 FBXO46 ITSN1 KIDINS220
MRPS18B TUT4 ITGA6 NEB RFWD3 GNAS CLASP1 SPINT2 ZHX3 PPIB EIF5B MAPKAP1 AKR1C1 IFT52 SRPK2 PATJ CDH17 AP2B1 P2RY6 MSL2 PEMT SNRPA ARHGAP24 ATRX PMEPA1
FGD4 CTSD SLC39A6 VWA8 TACC1 IFNGR2 ITGB1 TNKS2 USO1 BCL2L1 AGAP3 VDAC1 GPS2 RPS23 SLC7A7 CCDC47 USP37 UBE2L3 ANXA2 MARK2 AGR2 NCBP3 CCDC6 OSGIN2 AGPS

Down-regulated or lower (499):
ABCC1, ABCC3, ABCC4, ACAP2, ACBD3, ACBD5, ACSL3, ACTR2, ACTR3, ADAM17, ADD3, ADGRA3, ADGRG6, ADGRL2, AFTPH, AGAP1, AGO2, AHI1, AK3, AKAP10, AKAP12, AKAP13, AKR1B1, AKT3, ALDH3A2,
ALDH3B1, AMBRA1, ANKFY1, ANKRD27, ANKRD28, ANKRD44, ANXA1, AOPEP, ARFGEF3, ARHGAP26, ARHGAP35, ARHGEF28, ARID4B, ARPC2, ASAP1, ASH1L, ASPH, ASXL1, ATAD2B, ATAD5, ATP2C1, ATRN, AUTS2, BAIAP2L1, BASP1,
BAZ1A, BDP1, BIRC6, BRAF, BRCA1, BRD4, BRIP1, BTBD1, BTBD7, CA12, CACNA1D, CACUL1, CADM1, CALCOCO2, CALD1, CAMKMT, CBFA2T2, CBL, CCDC91, CCND1, CDC27, CDC42BPA, CDC42SE2, CDK13, CDK6,
CDKAL1, CDKL5, CEP170, CEP295, CEP89, CERS6, CHCHD3, CHCHD6, CHD1L, CKAP5, CMIP, CMTM4, CNKSR3, CNOT4, CNTNAP3, CNTNAP3B, COL4A5, CP, CPEB4, CPNE8, CPSF6, CPT1A, CRK, CRTC3, CSGALNACT1,
CTBP2, CTDSPL, CTPS1, CTSL, CUL3, CUL4A, CUL5, CYBA, CYFIP1, CYRIB, DDX46, DENND5B, DENND6A, DHDDS, DHRS3, DHX29, DHX36, DLGAP3, DNAJC16, DNM1, DNMT3A, DNPEP, DOCK10, DOCK5, DPYSL2,
DRC8, DSCAM, DST, DYNC1H1, ECPAS, EEIG1, EGFR, EHBP1, EIF2AK3, EIF2S1, EIF4G2, EIF4G3, ELL2, EML4, EPB41L1, EPN2, EPS8, ERBIN, ERCC6L2, EXOC6, EXT1, FAF1, FAM107B, FAM13B, FAM177A1,
FAM219A, FAM222B, FAR1, FARS2, FBXL20, FBXO11, FBXO21, FCGBP, FEZ2, FGB, FKBP10, FOSL1, FOXK2, FOXN3, GABRB3, GALNT11, GALNT15, GARNL3, GATAD2B, GCLC, GEN1, GLIS3, GMDS, GNE, GNG12,
GPC6, GPCPD1, GPRIN3, GRID1, GSDME, GTF2IRD2B, H3-3B, HEATR5A, HECW1, HERC1, HEXA, HIBADH, HIP1, HM13, HNRNPC, HNRNPM, HNRNPU, HPCAL1, HS2ST1, HSPA9, IBTK, IFT74, IGF2BP3, IL6ST, INVS,
IPO7, IRS2, JMJD1C, KCMF1, KCTD20, KDM5B, KDM6A, KHDC4, KIAA0319, KIAA1549, KIAA1958, KIF13A, KIF13B, KIF1B, KIFC3, KLF12, KMT2C, KRIT1, KRT81, KYAT1, LARP1, LASP1, LATS1, LIMCH1, LMBR1,
LONP2, LPGAT1, LPP, LRIF1, LUC7L3, MACROD2, MAML3, MAP3K14, MAP3K2, MAPK6, MARK4, MAST2, MBTD1, MCM9, MCPH1, MDM2, MEGF9, MFHAS1, MGLL, MKI67, MLPH, MON2, MORF4L1, MORF4L2, MPG,
MPHOSPH9, MSRA, MTA3, MUC5AC, MUC5B, MYLK, NAA25, NAP1L1, NAP1L4, NARS2, NCOA1, NCOR2, NFAT5, NFATC2IP, NFE2L2, NFIA, NFX1, NHS, NINL, NPEPPS, NR1D2, NRAS, NRG1, NRP1, NSD1,
NT5C2, NTN4, NTRK3, NUDCD3, NUFIP2, NUP153, NUP155, OPA3, P4HB, PABPC1, PACS1, PALLD, PAN3, PAPPA, PAPSS2, PARD3, PARD3B, PDE4B, PDE4D, PDE8A, PDIA6, PDLIM5, PDSS2, PDZD8, PGK1,
PHACTR4, PHF21A, PHIP, PHKA2, PI4KA, PICALM, PIK3C2A, PITPNC1, PKN2, PKP4, PLA2G4A, PLCB4, PLD3, PLEKHA7, PLEKHG2, PLEKHH2, PNISR, POGZ, PPHLN1, PPP3CA, PRKCA, PRKCSH, PRRC2B, PRRC2C, PTCD3,
PTGR1, PTK2, PTPRK, PTPRM, PTPRS, PUM2, PUS7, QRICH1, RAB11A, RAB11FIP3, RAB1A, RAB21, RAB3GAP2, RAB6A, RALGAPA1, RANBP17, RANBP2, RAP1GAP2, RAPGEF1, RASEF, RBBP4, RBFOX3, RBM26, RBM39, RBM5,
RBMS1, RBPMS, RCOR1, RDX, RHPN2, RICTOR, RNASEK, ROBO1, RORA, RPS5, RPSA, RPTOR, RREB1, RTN4, SBF2, SBNO1, SCAI, SEC62, SELENOF, SERINC5, SESTD1, SETD5, SH3PXD2A, SH3PXD2B, SHLD1,
SIRT1, SKIL, SLC20A2, SLC22A3, SLC23A1, SLC25A21, SLC35F3, SLC38A9, SLC39A11, SLC39A9, SLC4A7, SLMAP, SMARCC1, SNAP25, SNX1, SPAG9, SPATS2, SPECC1, SPG11, SPIDR, SPOP, SQSTM1, SRC, SRGAP1, SRSF10,
ST7L, STX5, SYNE2, TAF15, TANC2, TAOK1, TBC1D22A, TBC1D8, TCF12, TCF20, TCP11L1, TCTN3, TEAD1, TFDP2, TGFBR2, THOC2, THRB, THSD4, TLK2, TM7SF3, TMED10, TMEM131, TMEM245, TMOD3, TNFAIP8,
TNRC6A, TNS3, TOP2A, TOP6BL, TP63, TPD52, TPM4, TPX2, TRAM1, TRAPPC10, TRERF1, TRNT1, TRPM7, TRRAP, TTC17, TTC28, TTC39C, TULP4, TXNRD1, UBA2, UBAP2, UBAP2L, UBE2E2, UBE2G1, UBE2J2,
UBE2Q2, UBE2R2, UBE2Z, UBE3C, UBN2, UBR3, UGGT1, UNC13B, URI1, USP14, USP15, USP32, USP34, USP36, USP48, USP53, UTP4, UXS1, VAPA, VCP, VMP1, VPS13D, WAC, WDR43, WNK1,
WRN, WWOX, XPNPEP3, XRN2, YWHAZ, ZBTB38, ZC3H14, ZFAND6, ZFYVE28, ZMPSTE24, ZMYM4, ZNF146, ZNF148, ZNF236, ZNF280D, ZNF33A, ZNF518A, ZNF609, ZNF638, ZNF652, ZNF710, ZNF721, ZNRF3, ZZEF1
